Pten Maintenance Transporter Epididymal GSE92614 1
Mus musculus, Enrichr library RNAseq Automatic GEO Signatures Mouse

Study: GSE92614
Set type: genes differentially expressed between conditions of a GEO RNA-seq study

Up-regulated or higher (250):
Lpp, Ass1, Enpp3, GM17732, Adig, Slc22a23, Trpv6, Abca2, B3gnt7, Plekhs1, Glul, Sptlc3, Ugt3a2, Glrx, Entpd7, Tapbp, Afap1l2, Dlg5, Upk1b, Spx, Bsph1, Spg7, Fam171a1, Abcc3, Slc67a1,
Arhgef28, Mapt, Srd5a2, Rhoc, Atp6ap1, Lcn5, Mospd1, AA414768, Bpifc, Lcn12, Cpne5, Agmo, Spink5, Satb1, Rcor2, Slc35e2, Tm4sf4, Abca5, Bglap3, Lamp2, Ugt3a1, Prex2, Cfap53, Lrg1, Ckap4,
Prom1, Cd320, Slco2a1, Mfhas1, Rgs19, Styxl2, Plin3, Aldh3b2, Slc46a2, Wfdc6a, Mup6, Fut1, Gm20939, Mbd1, Renbp, Frrs1, Tpcn1, Phactr1, Sox4, Dcaf12l1, Arhgap19, Mpi, Pdzk1, Hspa1a, Degs1,
Smyd2, Prps2, Neu1, Dcaf4, Grn, Rnf144b, Sack1f, Naip1, Rnasel, Efr3b, Prom2, Mme, Ccng1, Nucb2, Qsox1, Bcl2l15, Arhgef10l, Slc7a4, Uroc1, Cxadr, Cndp2, Ndrg4, Rnf149, Enpp6, Cers6,
Prrg1, Asns, Blnk, Flnb, Dhrs7, Ogfrl1, Sfxn3, Cyb5b, Ap1s2, Lrrn1, Slc2a9, Pacsin1, Gcnt2, Dock8, Tgoln1, Akr1b1, Nrg4, Trp53inp2, Hpn, Cd2, Itprid1, Golt1a, Cep57l1, Defb42, Pygb,
Kcnj5, Ptprk, Ctsc, Chka, Gm17416, Naglu, Cntn2, Nt5dc2, Cyp39a1, Pak1, Mapre2, Pdzk1ip1, Pla2g4f, Bag1, Msrb1, Ehf, Kcnk5, Elovl7, Kif20a, Ncoa4-ps, Lpgat1, Ak9, Mapk13, Ngef, Eppin,
Tjp3, Slc35c1, Rtn4, Prrg3, Ndrg2, Sgsm1, Akr1c12, Spg11, Rogdi, Slc38a5, Pigt, Srgap3, Defb18, Serinc5, Zfp648, Akr1c19, Ldhd, Erv3, Pdzd2, Mus81, Cp, Apobec3, Pgk1-rs7, Defb47, Chpf,
Mindy3, Slc26a7, Ccdc91, Sardh, Spink10, Enpp5, Ido1, Pld3, Psme4, Kcna1, St6galnac4, Fzd5, Slamf6, Fer1l4, Akr1c18, Nebl, Acox1, Tex15, Fsd1l, Papss2, Fkbp5, Rbp1, Pacc1, Pik3r3, Myo1c,
Slco1c1, Hspa1b, Ppt1, Obp2a, Adgrg6, Cdk6, Rhoq, Ptpn22, Rhou, Exoc4, Pglyrp4, Wls, Agr2, Muc15, Pls3, Slc35g1, Slc44a4, Gsta4, Htatip2, Coro2b, Fga, Grk5, Gdpd1, Map1b, Serpinf2,
Elovl2, Eddm13, Reep4, Cdkn1a, Mtor, Cand2, Creg2, Uhrf1, Maged2, Gnb5, Jcad, Atp11a, Oxct1, Cnga2, Srgn, Tmem268, Abca1, Pmaip1, Mid1ip1, Hopx, Coq7, Rab11fip4, Aldh18a1, Gda, Eddm3b

Down-regulated or lower (250):
Abcb9 Abhd17a Acad10 Acap1 Adam28 Adcy6 Akr7a5 Aldh3a2 Ank2 Ankrd53 Apbb2 Apol9b Aqp9 Arhgef3 Atp6v0d2 Axin2 Bag3 Bag4 Bahcc1 BC021614 Bcl7c Bmp7 Bmp8a C1ql4 Cab39
Cacna2d3 Cbfb Cblc Cbx7 Ccdc97 Ccnd3 Cd34 Cdc42ep4 Cebpa Cfap58 Cilp2 Cited4 Clec18a Cnnm3 Cog4 Cpt1a Cracr2b Crip2 Crx Ctdsp2 Cttnbp2 Defb19 Defb21 Defb48 Dgkg
Dlat Dnaja4 Dock4 Dpys Dst Dusp15 Dusp23 Elapor2 Emid1 Entpd4 Entpd4b Epha4 Esyt3 Etv4 F930015N05Rik Fblim1 Fbxl14 Fcna Fermt1 Ffar2 Fgf2 Fmnl3 Galr1 Gipc1 Glb1l2
Gm38392 Gm7666 Gna11 Gpr156 Gramd4 Grk3 H2-DMb2 Hbegf Hdac2 Hdhd5 Henmt1 Herpud2 Hoxb1 Hoxb7 Hs3st3a1 Ifitm2 Igf1r Il34 Impa2 Inhbb Ipcef1 Irs2 Ism2 Itpk1 Kctd17
Kdm2b Kdm7a Kiz Klrb1c Klrg2 Kremen1 Krt23 Lasp1 Lat Lef1 Lonp2 Lratd2 Lurap1l Lyrm9 Mapk11 Mapk12 Mapkbp1 Mboat7 Med30 Mfsd2a Mmp15 Mocs1 Mon2 Mpzl1 Mroh2a
Mtcl1 Mtrnr2l7 Mtss2 Mtus2 Myo16 Myo5b Myzap Ncmap Ncoa4 Nek6 Nfkbie Nhsl2 Nipal4 Nol9 Nptx1 Nptx2 Nrm Nsmf Nxph4 Pabpc1l Paip2b Pals2 Pdlim4 Peli2 Pgpep1
Pink1 Pip4k2b Pip5k1c Plekhg5 Polr2l Ppard Ppp1ca Ppp1cc Ppp1r18 Ppp1r2 Prr5 Ptch2 Ptpdc1 Ptpra Ptprg Pttg1ip Rab3a Rad9a Rap1gap Raph1 Ripor2 Rnf167 Rnf220 RP23-41B18.5 Rpl3l
Rprm Rps6ka2 Sbk1 Sbk2 Sccpdh Sdk2 Sema3b Sema5a Sema7a Sh3bp5 Slc16a11 Slc16a4 Slc19a3 Slc25a25 Slc26a11 Slc29a4 Slc41a3 Slc45a3 Slc47a2 Slc48a1 Slc6a13 Slc7a11 Slc9a1 Slco4c1 Smad5
Spin2c Spry1 Srgap1 Ssbp4 Ssh2 Sspn St6galnac2 Steap2 Stk25 Syne1 Syt2 Tac1 Tas1r1 Tbc1d8b Tbc1d9 Tbcel Tecpr2 Tecta Teddm2 Tenm4 Tex261 Tgfb1 Tinagl1 Tlcd4 Tmbim1
Tmem154 Tmem37 Tmem51 Tmem53 Tnfaip2 Tnfrsf1b Tprg1l Traf3ip2 Trak2 Trf Trnau1ap Trp53i11 Trp63 Ttll9 Txn1 Txnrd3 Tyro3 Uchl1 Vldlr Vps37b Was Wnt5a Zap70 Zfp13 Zfyve9
